Set: ARID3A OE MOUSE GSE56853 CREEDSID GENE 1338
Species: Mus musculus
Database: Enrichr library TF Perturbations Followed by Expression
Study: GSE56853
Set type: genes differentially expressed after knockdown, knockout, mutation or overexpression of the named gene
Resource: http://www.ncbi.nlm.nih.gov/geo/

Up-regulated or higher (346):
Gstm3, Gpc1, Rhbdd1, Rem2, Hs6st2, Artn, Plekhh1, Flnc, Cradd, Fetub, Chd7, Cldn6, Pacs1, Qser1, Ebi3, Psat1, Epcam, Cebpb, Tex15, Eppk1, Tjp3, Hspa1a, Cd109, Trib3, Kazn,
Glipr2, Rnf128, Rlim, Dazap2, Ajuba, Gna14, Nmt2, Sars1, Cnn2, Ttn, Id1, Arhgef16, Nrk, Aars1, Larp1, Sp5, Gne, Aqp3, Wdfy3, Igf2r, Peg3, B2m, Pbx3, Slamf9, Sec16a,
Ddx25, Pim1, Nrep, Cpeb1, Gbp2, Ptgs2, Wls, Bcdin3d, Dmkn, Pou3f1, Pkdcc, Slc7a7, Scarb2, Dst, Amacr, Phlda2, Lad1, Zmynd8, Tmem63a, Rassf5, Myl9, Nbea, Rhob, Tpm1, Cth,
Gpx8, Mlf1, Igfbpl1, Gaa, Igf2bp1, Erap1, Nap1l2, Tmem53, Six1, Pml, Pla2g5, Nt5dc2, Wdr1, Crmp1, Cdkn1c, Plat, Col18a1, Mmd, Ddit4, Lima1, Dido1, Myh6, Slc39a8, Itih5, Rhpn2,
Ap1m2, Usp25, Klc3, Gad1, Prickle1, Klf7, Hexa, Neurod1, Ina, Ets1, Map1b, Rhou, Hmx1, Sesn3, Fndc4, Myb, Acta2, Slc40a1, Klhl13, Acta1, Fzd2, Jun, Chic1, H1f0, Irs1,
Tmem54, Eif4g3, Lgals1, Slc27a2, Nrp2, Dnmt3b, Rab15, Dppa3, Mta1, Lysmd2, Gdap1l1, Gyg1, Pmel, Tpm4, Cdh2, Spib, Sgce, Gramd2b, Gadd45a, Myo10, Kif21a, Mmel1, HTR5BP, Gap43, Hps3,
Plac8, Sec24d, Pla2g7, Tmem123, Apc, Crlf1, Suco, Grhl1, Ccn1, Grb10, Pdlim7, Cpeb2, Rai1, Bmp8b, Cnot12, Irgm1, Loxl1, Cxcl10, Skil, Thbs1, Rad51c, Nsmaf, Lgals3, Chac1, App,
Med12l, Emb, Klhl5, Aldh1b1, Ckb, Syt4, Trip6, H3c7, Tagln, Hspb8, Sel1l3, Il17b, Hmga2, Alk, Nnt, Nmi, Ltb, Sycp3, Nupr1, Gnat2, Lpar4, Herpud1, Samd4, Wdr81, Ovol2,
Sfmbt2, Rnf103, Cdh3, Lcorl, Psmb8, Brwd3, Rnf157, Anxa3, Ddit3, Cdc50b, Lefty1, Pycr1, Relb, Chst11, Drc1, Pls3, Ttpa, Stbd1, Pof1b, Mest, Rnf10, Atp12a, Gstt2, Lama3, Krt18,
Plk3, Tubb6, Fahd1, Plvap, Lrrc8c, H2bc27, Anxa1, Hmgxb4, Eno3, Atf3, Serpinh1, Gch1, Lrp2, Sfrp2, Cldn7, Fgfbp1, Efs, Mga, Sema3e, Tgfb2, S100a13, Tnfrsf12a, Nab2, Ints6, Sash1,
Ifi30, Hesx1, Patj, Pcbp4, Pdzk1, Shank3, Tmem47, Txnrd1, Macf1, Rgs17, Galnt7, Krt8, Sox11, Cln6, Bspry, Soat1, Hmox1, Kcnk1, Fjx1, Tfap2c, Mid1ip1, Mtch1, Enpp3, Serpine1, Esrp1,
Nav2, Bbx, Spta1, Sesn2, Gpc4, Tulp4, Tdrd7, Id2, Cnn1, Pla1a, Mvp, Fign, Igfbp3, Sos2, Dync1h1, Grina, Coch, Cachd1, Arl4c, Prom1, Lamb1, Cdh10, Irs2, Fgfr2, Dtx1,
Dll3, Unc5b, Runx1t1, Map3k5, Cacnb3, Gpt2, Prss23, Rcbtb2, Rbms2, Snta1, Gbp3, Mal2, Ppp1r10, A4galt, Ddx4, Fkbp10, Sall2, Fgf13, Igf2, Fbln1, Pmp22, Lmo7, Dnmt3a, Cda, Cask,
Pdpn, Gstt1, Hspa1b, Gbp7, Madcam1, Slc12a8, Phldb2, Gstm2, Trio, Ctsa, Jund, Cnppd1, Eea1, F3, Pink1, Lpl, Impact, Mapk12, Pim2, Hmgn5, Enpp2

Down-regulated or lower (193):
A2m, Abcc8, Ablim1, Acaa2, Ackr3, Acsl6, Acvrl1, Adrb2, Aire, Ampd3, Anxa8, Aurkc, B3galnt1, B3galnt2, Baz2b, Bcar3, Bhmt, Bhmt2, Bmp4, Calb2, Calhm5, Camk1d, Catsperz, Cbln1, Ccng2,
Ccnl2, Cdc42ep3, Cdkn2a, Ceacam1, Cers4, Chka, Chrnb1, Cirbp, Clcn2, Clk1, Cmtm7, Col4a1, Commd2, Cox7c, Crtac1, Csad, Cyp2s1, Dazl, Dcbld1, Ddit4l, Ddx3y, Dhrs1, Eaf2, Efhd1, Emp1,
Eomes, F13b, Fam13b, Fam193b, Fbxo2, Fhit, Fmr1nb, Fnbp4, Fos, Fzd5, Gabarapl2, Gas5, Gps2, Gsta3, H19, Hacl1, Hal, Ppox, Hebp1, Hmgn3, Hnrnpdl, Hoxc4, Hsd3b7, Hypk, Ift20,
Il5, Inhbb, Itpka, Jam2, Kank3, Kdelr3, Klf4, Klf5, Klk1, Lama1, Lipc, Lmcd1, Ly6h, Mapt, Mat2a, Mbnl1, Mccc2, Mep1b, Mitf, Mras, Msmo1, Msrb2, Mt4, Mvk, Myl4,
Myl7, Naa11, Ndrg1, Nfe2, Nfib, Nsun4, Parp6, Pcolce2, Pcsk6, Pde8a, Pdk4, Pecam1, Pepf, Pex3, Pfkp, Pimreg, Plaat3, Plscr1, Pmvk, Ppic, Ppp1r14d, Pros1, Prpf39, Prpf4b, Ptger2,
Pttg1, Tns1, Pygl, Rab24, Rab6b, Rac2, Rapgef3, Rcn1, Rdh11, Rerg, Rgcc, Robo4, Ror2, Rpl12, Rpl3l, Rpl5, Rps13, Rsrp1, Rtn1, Sapcd1, Septin1, Sfi1, Sfrp1, Sfxn3, Sh3bp1,
Shisa2, Slc11a1, Slc35b3, Slc38a5, Slc3a1, Slc47a1, Slc5a11, Smad7, Smarcd3, Sncg, Snhg1, Snhg11, Snhg5, Snord47, Spin4, Spr, St3gal4, St8sia1, Stam, Stard4, Stra8, Taf1a, Tbx3, Tgfbi, Tgm2,
Tia1, Tm6sf1, Tm7sf2, Tmem163, Tmem179b, Tmem208, Tmem39a, Tmem51, Tmlhe, Tmppe, Tnfsf13, Tnfsf9, Tnni3, Traip, Uty, Vegfc, Wnt6, Wsb1
